Organism: Homo sapiens
Source: Harmonizome dataset LINCS L1000 CMAP Chemical Perturbation Consensus Signatures
Set type: small molecule perturbation
Association: gene-small molecule associations by differential expression of gene following small molecule perturbation
Measurement: gene expression by L1000 assay

Increased expression (47):
MYF6, OR2B6, SYNPO2L, ZNF749, HRC, FOSB, AKAP6, MYLK3, CAV3, MYH8, CA3, MYOZ2, CKMT2, SYNDIG1, REEP1, EPHX1, MC4R, DRAP1, PI15, LRP2, MECOM, PAK6, LDB3, SUZ12, PYGM,
KIF26B, SCN1A, ACKR2, TNNI1, CRLF2, AP3B2, WDR33, RAB6B, TUBB1, MYT1, CRB1, MYH3, PDE4A, AMELY, IGHMBP2, RAG1, ABCC9, SLC28A1, PRAMEF12, HNRNPA3, SOX17, SCGB1D1

Decreased expression (42):
PAICS, DIO3, CANT1, EXOC7, CASK, POLR2B, CORO1A, ELK1, ZC3H14, HSPA8, POF1B, HAUS4, FAM90A1, APEX1, APOBEC1, UTP18, EFNA1, RGS13, RASAL1, TSHZ2, TCN1, NR1I2, METTL17, POU3F1, HK2,
PTPN21, TBP, TFAP2C, RHEBP1, WASHC4, INHA, H2BC13, TBC1D22A, ZFYVE9, AVIL, SLC2A8, FGF22, CLCA1, SPINK4, EIF2D, TFF3, KRT8

Set: BRD-K51670762
